Gene set: Pasireotide (acetate)_LS 180
Species: Homo sapiens
Database: Harmonizome dataset Tahoe Therapeutics Tahoe 100M Perturbation Atlas
Description: Pasireotide (acetate) perturbation in LS 180 cell line (Tahoe Therapeutics)
Set type: drug perturbation
Association: gene-drug perturbation associations by differential expression of gene following drug perturbation
Measurement: gene expression by RNA-seq

Increased expression (100):
- RPS6 (ribosomal protein S6)
- HSP90B1 (heat shock protein 90 beta family member 1)
- ASPH (aspartate beta-hydroxylase)
- LMO7 (LIM domain 7)
- EEF1A1 (eukaryotic translation elongation factor 1 alpha 1)
- DSPP (dentin sialophosphoprotein)
- CENPF (centromere protein F)
- KRT18 (keratin 18)
- HSP90AA1 (heat shock protein 90 alpha family class A member 1)
- HSPA8 (heat shock protein family A (Hsp70) member 8)
- SLC12A2 (solute carrier family 12 member 2)
- FAT1 (FAT atypical cadherin 1)
- VEGFA (vascular endothelial growth factor A)
- SPTBN1 (spectrin beta, non-erythrocytic 1)
- TPM3 (tropomyosin 3)
- ITGA6 (integrin subunit alpha 6)
- KRT8 (keratin 8)
- EIF3A (eukaryotic translation initiation factor 3 subunit A)
- GOLGB1 (golgin B1)
- HSP90AB1 (heat shock protein 90 alpha family class B member 1)
- RPL3 (ribosomal protein L3)
- ITGA2 (integrin subunit alpha 2)
- NPM1 (nucleophosmin 1)
- RPS2 (ribosomal protein S2)
- MT2A (metallothionein 2A)
- YBX1 (Y-box binding protein 1)
- GOLGA4 (golgin A4)
- SLK (STE20 like kinase)
- RPS8 (ribosomal protein S8)
- KTN1 (kinectin 1)
- DNAJC5 (DnaJ heat shock protein family (Hsp40) member C5)
- H1-4 (H1.4 linker histone, cluster member)
- NFAT5 (nuclear factor of activated T cells 5)
- KIF5B (kinesin family member 5B)
- HNRNPA2B1 (heterogeneous nuclear ribonucleoprotein A2/B1)
- EEF1G (eukaryotic translation elongation factor 1 gamma)
- RPS12 (ribosomal protein S12)
- HNRNPU (heterogeneous nuclear ribonucleoprotein U)
- IQGAP1 (IQ motif containing GTPase activating protein 1)
- CALM2 (calmodulin 2)
- SYNE2 (spectrin repeat containing nuclear envelope protein 2)
- NAB1 (NGFI-A binding protein 1)
- CALR (calreticulin)
- DCBLD2 (discoidin, CUB and LCCL domain containing 2)
- EHF (ETS homologous factor)
- MKI67 (marker of proliferation Ki-67)
- AKAP12 (A-kinase anchoring protein 12)
- EIF4B (eukaryotic translation initiation factor 4B)
- TOP2A (DNA topoisomerase II alpha)
- YWHAE (tyrosine 3-monooxygenase/tryptophan 5-monooxygenase activation protein epsilon)
- EIF4G1 (eukaryotic translation initiation factor 4 gamma 1)
- HSPD1 (heat shock protein family D (Hsp60) member 1)
- SPTAN1 (spectrin alpha, non-erythrocytic 1)
- CLCN3 (Cl-/H+ antiporter 3)
- TMF1 (TATA element modulatory factor 1)
- SON (SON DNA and RNA binding protein)
- DSG2 (desmoglein 2)
- ITPRID2 (ITPR interacting domain containing 2)
- APLP2 (amyloid beta precursor like protein 2)
- HSPA9 (heat shock protein family A (Hsp70) member 9)
- YWHAZ (tyrosine 3-monooxygenase/tryptophan 5-monooxygenase activation protein zeta)
- BNIP3 (BCL2 interacting protein 3)
- AHNAK (AHNAK nucleoprotein)
- SET (SET nuclear proto-oncogene)
- MACF1 (microtubule actin crosslinking factor 1)
- ROCK2 (Rho associated coiled-coil containing protein kinase 2)
- PDZD8 (PDZ domain containing 8)
- ASPM (assembly factor for spindle microtubules)
- MYL6 (myosin light chain 6)
- SVIL (supervillin)
- RPS19 (ribosomal protein S19)
- CKAP5 (cytoskeleton associated protein 5)
- SRRM1 (serine and arginine repetitive matrix 1)
- ABHD2 (abhydrolase domain containing 2, acylglycerol lipase)
- CENPE (centromere protein E)
- EZR (ezrin)
- SFPQ (splicing factor proline and glutamine rich)
- MT1X (metallothionein 1X)
- PLS1 (plastin 1)
- RPL36 (ribosomal protein L36)
- EIF4G2 (eukaryotic translation initiation factor 4 gamma 2)
- PARD3B (par-3 family cell polarity regulator beta)
- HNRNPUL2 (heterogeneous nuclear ribonucleoprotein U like 2)
- XRCC5 (X-ray repair cross complementing 5)
- ST3GAL1 (ST3 beta-galactoside alpha-2,3-sialyltransferase 1)
- PCM1 (pericentriolar material 1)
- SMC1A (structural maintenance of chromosomes 1A)
- PPP1R15A (protein phosphatase 1 regulatory subunit 15A)
- BCLAF1 (BCL2 associated transcription factor 1)
- SMC4 (structural maintenance of chromosomes 4)
- TXNRD1 (thioredoxin reductase 1)
- SMARCA5 (SNF2 related chromatin remodeling ATPase 5)
- TSC22D1 (TSC22 domain family member 1)
- PNN (pinin, desmosome associated protein)
- EIF4A2 (eukaryotic translation initiation factor 4A2)
- RPL21 (ribosomal protein L21)
- EIF4G3 (eukaryotic translation initiation factor 4 gamma 3)
- MT1E (metallothionein 1E)
- TPI1 (triosephosphate isomerase 1)
- DST (dystonin)

Decreased expression (100):
NPSR1, MUC6, HSPA5, MUC5AC, VCL, ATP1B1, PIGR, TPT1, GAPDH, NALF1, CD55, GPRC5A, GPHN, MYO1E, RPS24, MUC17, ANTXR2, RPLP0, ACTN4, RPL35A, TNFRSF10B, SLC7A11, IARS1, IER3, AGAP1,
PHLDA1, TMSB10, PTPRB, DENND1A, ITGB4, FAM13A, LAMA4, GRIN2B, PRELID2, LOC112694756, ANKRD10, PDLIM5, GNB1, EGR1, FBXW7, MDM2, S100A6, RAP1B, MAML2, FUT8, RAB1A, TMEM123, NFIA, KDM3A, BCKDHB,
INSIG1, BCAT1, ITPR2, ERO1A, GRB10, SCD, PALLD, TNS4, CCNY, POF1B, SEC31A, NR4A1, DLG1, MBNL1, CCSER1, FHIT, FLNB, BIRC6, RBPJ, FERMT1, PPARG, CALB1, SLC35A3, TFRC, WDR45B,
EXT1, GDF15, FHL2, ANXA2, VDAC1, RPS25, GBE1, FDPS, GARS1, PTMA, DIAPH2, BAIAP2L1, ABLIM1, HSD17B12, MUC5B, ARF1, KLF6, HMGCS1, AGR2, LGALS3, IRF2BP2, FOSL1, HMGA1, LGALS4, RPL27A
